# RPL22

Organism: Homo sapiens
Source: CM4AI KOLF21J CRISPRi Gene Perturbation Atlas, Harmonizome

Up-regulated genes (243):
MAGIX, LOC124906892, RESP18, RHOJ, ZBED6, B4GALNT1, OTP, OR2A5, DEFB107B, TSGA10IP, RC3H1, CIMAP1C, MFSD6L, GATA5, DAPP1, GPR75, LIX1, FAM234B, SIRPG, HES4, SPANXB1, FETUB, GC, GATA6, MYH8,
VCAM1, CABCOCO1, LIMS3, TBC1D3L, UBXN10, LLGL1, B3GALT2, ANKRD2, CFB, DRC1, IBSP, EFCAB12, GPR15LG, TTLL8, LGALS4, LRRC59, PTGER2, ZNF648, AMDHD1, LORICRIN, NLE1, FOXC1, TMEM60, MMP13, OR2A7,
SMCO3, NDUFA9, ZNF324, TTC36, PAPOLB, SLC4A7, WNT4, FGFBP1, NIP7, TPSB2, AKR7A3, QNG1, CPHXL, MTHFD2L, LRRC36, IL4, HMGB4, MEPE, BSPH1, FDX1, GTSF1, MEFV, PKNOX1, SFTPB, PPP1R14C,
SPINK9, KLHL7, ZNF726, LOC124905976, BTBD19, PLA2G12B, RAG1, KCNE2, ASIC3, LCN1, ABCG5, RGS11, OR10A6, PRR23A, WIF1, CRTC2, RAB29, KLHL1, FNDC8, FRA10AC1, TSHB, UBR3, OPRK1, ST6GAL2, ORM2,
GOT2, HIC1, C3orf22, CRH, INSRR, ROM1, TMPRSS11F, TSSK6, HTR6, CCDC194, PGBDF, CD300LF, RGSL1, NT5C1A, ARX, CD19, RPRD1A, EPHB3, CYP2E1, MAGEC3, STX11, CES1, HES2, DHRS7, APOA2,
CTR9, PRSS36, SKIL, KLHL34, EDA, PNLIPRP3, UBR7, MCHR1, RUNX3, C9orf50, IL11, LACTBL1, ENTPD8, PRB4, H4C2, KLK6, CPB1, GSC2, GNA15, FAM187B, GDF9, FUT3, SEMG1, SPINK4, PLA2G4E,
CASP3, NCBP2L, DCAF5, CARMIL3, DFFA, SH3BGRL2, FANCC, GJA9, ZNF544, TSPAN5, ZNF835, KLK12, BRD4, SPACA5, SHOX, POSTN, CATSPERZ, CBLN3, CFAP61, EVPL, KLK11, PHRF1, TEAD3, PENK, ARPC4,
UROC1, LTB, SKOR2, CDK13, MMP3, MGAT4B, CHST5, GPR142, DHH, KCNJ9, ASCL1, TNR, TMEM225B, IL19, NAA30, APOBEC4, TBC1D19, LCT, MBOAT4, CD274, SLC16A11, PPP1R27, IL2RA, SBNO1, ASAH2,
SOFU1, DNAJC5G, PLAAT1, SLC5A1, STRC, ZNF843, MYOM3, HACL1, SLC39A12, ASCL2, DIRAS2, BTNL8, KRT86, MTMR4, NR4A3, GEN1, KPNA6, TREM1, TXNDC11, MINDY4, NID2, SLC5A9, NTRK1, PHOX2A, CXorf65,
TOPAZ1, GLIPR1L2, GARIN5B, FSHR, OR10AG1, C2CD4B, SERINC4, ANGPTL5, PRSS21, RGCC, BIRC3, CTF1, RPL22L1, CFI, S100A14, MS4A4E, HPS1, ABRACL
